GSE153836 11 V 5 FLUOXETINE MOUSE
Mus musculus, Enrichr library RummaGEO DrugPerturbations 2025

Study: GSE153836
Set type: genes differentially expressed after treatment with a drug or compound
Resource: https://rummageo.com/

Up-regulated or higher (31):
- Maf (MAF bZIP transcription factor)
- Cd63 (CD63 antigen)
- Cdh10 (cadherin 10)
- Mfsd1 (major facilitator superfamily domain containing 1)
- Ctsh (cathepsin H)
- Lamp1 (lysosomal-associated membrane protein 1)
- Cyp51 (cytochrome P450, family 51)
- Foxq1 (forkhead box Q1)
- Epha4 (Eph receptor A4)
- Dpp7 (dipeptidylpeptidase 7)
- Flcn (folliculin)
- Ctsl (cathepsin L)
- Neurod4 (neurogenic differentiation 4)
- Impact (impact, RWD domain protein)
- Araf (Araf proto-oncogene, serine/threonine kinase)
- Hexa (hexosaminidase A)
- Atp6ap2 (ATPase, H+ transporting, lysosomal accessory protein 2)
- St18 (suppression of tumorigenicity 18)
- Zc3h12c (zinc finger CCCH type containing 12C)
- Tpp1 (tripeptidyl peptidase I)
- Fnip1 (folliculin interacting protein 1)
- S100a1 (S100 calcium binding protein A1)
- Neurl1a (neuralized E3 ubiquitin protein ligase 1A)
- Tmem41b (transmembrane protein 41B)
- Atp6v0b (ATPase, H+ transporting, lysosomal V0 subunit B)
- Ctns (cystinosis, nephropathic)
- P2rx4 (purinergic receptor P2X, ligand-gated ion channel 4)
- Dusp4 (dual specificity phosphatase 4)
- Uap1l1 (UDP-N-acetylglucosamine pyrophosphorylase 1 like 1)
- B2m (beta-2 microglobulin)
- Ctsa (cathepsin A)

Down-regulated or lower (32):
A4galt Aifm3 Cpm Creb3l1 Egflam Fam135b Flt1 Frzb Fzd5 Gpx2 Igfbp1 Irf4 Kcnv2 Klf8 Lamc2 Lgr5 Mamld1 Ndrg2 Nfatc1 Nfxl1 Palm3 Plekhg1 Ppp1r16b Pspc1 Ptger3
Rab15 Rgs9bp Rnf145 Rrp7a Serinc5 Serpina10 Spata32
